sunitinib rattus norvegicus gpl1355 gds3109 chdir
Rattus norvegicus, Enrichr library Drug Perturbations from GEO 2014

Study: GDS3109
Set type: genes differentially expressed after treatment with a drug or compound
Resource: http://www.ncbi.nlm.nih.gov/geo/

Up-regulated or higher (64):
RT1-Bb, BE097945, Ly6g6c, AF023090, Gpx8, Hba-a2, Lypd8l1, Bex1, AW530445, RGD1309362, Plek, BF283527, Septin1, Bco1, Akap12, Fes, Slpi, Pde10a, Scn11a, Mustn1, Il13ra2, Atf3, Clec9a, Cd74, Ccl21,
Stab2, Mcpt10, Col13a1, BG671922, Fcrl2, Mmrn1, Hbb-bt, Sprr1a, AI556852, AA819658, Sox4, AI454052, Chac1, Clec10a, Senp5, Aldh1b1, AI454769, BI293415, Nr4a3, BF389666, BM387813, BF403932, F3, RT1-Da, RT1-T24-4,
Snrnp200, Hbbl1, BG666454, Ldb2, Cpxm2, Thbs4, BI291927, Nr4a2, Rsad2, RT1-Ba, Mcpt8l2, Csrp3, Cldn5, Hbb-b1

Down-regulated or lower (44):
- AW529067
- Zfp131l1 (zinc finger protein 131 like 1)
- Rnpc3 (RNA-binding region (RNP1, RRM) containing 3)
- AI102401
- Cd8a (CD8 subunit alpha)
- AI500762
- Mup5 (major urinary protein 5)
- Tf (transferrin)
- Foxp2 (forkhead box P2)
- Sult1e1 (sulfotransferase family 1E member 1)
- Dipk1b (divergent protein kinase domain 1B)
- BF283569
- BI289486
- BI291790
- Phf20 (PHD finger protein 20)
- BE115744
- AI410020
- AI137329
- Fam13a (family with sequence similarity 13, member A)
- Cndp1 (carnosine dipeptidase 1)
- Lilrb4 (leukocyte immunoglobulin like receptor B4)
- Clmb (calcimembrin)
- Ypel2 (yippee-like 2)
- Ptpa (protein phosphatase 2 phosphatase activator)
- Fabp7 (fatty acid binding protein 7)
- Vnn1 (vanin 1)
- RT1-A3 (RT1 class I, locus A3)
- LOC100365070
- Fmo1 (flavin containing dimethylaniline monoxygenase 1)
- Hsd3b5 (hydroxy-delta-5-steroid dehydrogenase, 3 beta- and steroid delta-isomerase 5)
- Obp3 (alpha-2u globulin PGCL4)
- AA944958
- Cldn7 (claudin 7)
- Tmprss2 (transmembrane serine protease 2)
- Creg1 (cellular repressor of E1A-stimulated genes 1)
- Egln3 (egl-9 family hypoxia-inducible factor 3)
- Gpm6a (glycoprotein m6a)
- Fer1l5 (fer-1-like family member 5)
- Akr1c1 (aldo-keto reductase family 1, member C1)
- AI043711
- 1393160_AT
- Rdx (radixin)
- AI103530
- Rgs4 (regulator of G-protein signaling 4)
